BRD-K27665173_PDGF Receptor Tyrosine Kinase Inhibitor I_HA1E_6.0_h_10.0_um
Homo sapiens, Harmonizome dataset LINCS L1000 CMAP Signatures of Differentially Expressed Genes for Small Molecules

Set type: small molecule perturbation
Association: gene-small molecule associations by differential expression of gene following small molecule perturbation
Measurement: gene expression by L1000 assay

Increased expression (84):
- SLC4A4 (solute carrier family 4 member 4)
- SERPINA1 (serpin family A member 1)
- C1QA (complement C1q A chain)
- PCK2 (phosphoenolpyruvate carboxykinase 2, mitochondrial)
- DDIT4 (DNA damage inducible transcript 4)
- SLC7A11 (solute carrier family 7 member 11)
- CXADR (CXADR cell adhesion molecule)
- GUSBP11 (GUSB pseudogene 11)
- ENO2 (enolase 2)
- IGFBP2 (insulin like growth factor binding protein 2)
- LIMCH1 (LIM and calponin homology domains 1)
- TMEM47 (transmembrane protein 47)
- CCND2 (cyclin D2)
- DDX3Y (DEAD-box helicase 3 Y-linked)
- STK38L (serine/threonine kinase 38 like)
- PHGDH (phosphoglycerate dehydrogenase)
- STAB1 (stabilin 1)
- SULF1 (sulfatase 1)
- HLA-DQB1 (major histocompatibility complex, class II, DQ beta 1)
- TBX2 (T-box transcription factor 2)
- BNIP3 (BCL2 interacting protein 3)
- C1QB (complement C1q B chain)
- FCGR2C (Fc gamma receptor IIc (gene/pseudogene))
- MEF2C (myocyte enhancer factor 2C)
- ALDH3A2 (aldehyde dehydrogenase 3 family member A2)
- CA2 (carbonic anhydrase 2)
- HMOX1 (heme oxygenase 1)
- TPD52L1 (TPD52 like 1)
- ABCG1 (ATP binding cassette subfamily G member 1)
- TMEM45A (transmembrane protein 45A)
- FCGR1BP (Fc gamma receptor Ib, pseudogene)
- SLC2A5 (solute carrier family 2 member 5)
- JCHAIN (joining chain of multimeric IgA and IgM)
- H2BC12 (H2B clustered histone 12)
- CA9 (carbonic anhydrase 9)
- FRY (FRY microtubule binding protein)
- FCER1G (Fc epsilon receptor Ig)
- AGTR1 (angiotensin II receptor type 1)
- MKNK1 (MAPK interacting serine/threonine kinase 1)
- CEBPG (CCAAT enhancer binding protein gamma)
- MTHFD2 (methylenetetrahydrofolate dehydrogenase (NADP+ dependent) 2, methenyltetrahydrofolate cyclohydrolase)
- NCF2 (neutrophil cytosolic factor 2)
- WARS1 (tryptophanyl-tRNA synthetase 1)
- NGRN (neugrin, neurite outgrowth associated)
- NDRG1 (N-myc downstream regulated 1)
- STC2 (stanniocalcin 2)
- MAPKAPK5 (MAPK activated protein kinase 5)
- HLA-DQA1 (major histocompatibility complex, class II, DQ alpha 1)
- FLOT1 (flotillin 1)
- NEB (nebulin)
- 1060P11.3
- TRIB3 (tribbles pseudokinase 3)
- GLUL (glutamate-ammonia ligase)
- SAMSN1 (SAM domain, SH3 domain and nuclear localization signals 1)
- SHMT2 (serine hydroxymethyltransferase 2)
- RGS2 (regulator of G protein signaling 2)
- CEBPB (CCAAT enhancer binding protein beta)
- CBS (cystathionine beta-synthase)
- CD163 (CD163 molecule)
- SLC6A8 (solute carrier family 6 member 8)
- POSTN (periostin)
- SEL1L3 (SEL1L family member 3)
- IGLV2-23 (immunoglobulin lambda variable 2-23)
- DEPP1 (DEPP autophagy regulator 1)
- MS4A4A (membrane spanning 4-domains A4A)
- ADM (adrenomedullin)
- CD14 (CD14 molecule)
- IGL (immunoglobulin lambda locus)
- CFB (complement factor B)
- PHKA1 (phosphorylase kinase regulatory subunit alpha 1)
- CCNA1 (cyclin A1)
- IGLL3P (immunoglobulin lambda like polypeptide 3, pseudogene)
- IFI30 (IFI30 lysosomal thiol reductase)
- TNNT1 (troponin T1, slow skeletal type)
- ASNS (asparagine synthetase (glutamine-hydrolyzing))
- HSPA6 (heat shock protein family A (Hsp70) member 6)
- S100A8 (S100 calcium binding protein A8)
- RPS4Y1 (ribosomal protein S4 Y-linked 1)
- VEGFA (vascular endothelial growth factor A)
- NUPR1 (nuclear protein 1, transcriptional regulator)
- AGAP1 (ArfGAP with GTPase domain, ankyrin repeat and PH domain 1)
- COXFA4L2 (cytochrome c oxidase hypoxia associated subunit FA4L2)
- HK2 (hexokinase 2)
- CLEC5A (C-type lectin domain containing 5A)

Decreased expression (59):
PRKCA, LXN, BIRC2, XIST, FOSB, SFRP1, C7, SKAP2, C6orf62, TARP, IER3, SORL1, SELE, CXCL1, TXNDC9, DPYSL3, EGR3, CCL2, CYCS, CD24, INSIG1, LEF1, BZW2, IL6ST, PTGDS,
SERPINE2, CCR7, TAX1BP3, BEX3, DUSP22, TFAP2C, CDKN1C, VCL, FBLN1, MMD, CDH2, TFPI2, MATN2, CRISP3, CHL1, TFPI, TNFAIP3, JPT1, TM4SF1, NPM1, GOLM1, PHACTR2, ANXA1, IGFBP4, ALDH1A3,
ATP6V1D, HOXC6, TGM2, CSGALNACT1, TGFBR2, RPS11, GLIPR1, AQP3, DLC1
